# c-Kit-IN-1_SW 1271

Organism: Homo sapiens
Source: Harmonizome dataset Tahoe Therapeutics Tahoe 100M Perturbation Atlas
Set type: drug perturbation
Association: gene-drug perturbation associations by differential expression of gene following drug perturbation
Measurement: gene expression by RNA-seq

c-Kit-IN-1 perturbation in SW 1271 cell line (Tahoe Therapeutics)

Increased expression (100):
- IGFBP3 (insulin like growth factor binding protein 3)
- GBE1 (1,4-alpha-glucan branching enzyme 1)
- GOLGA4 (golgin A4)
- FNIP1 (folliculin interacting protein 1)
- NUP58 (nucleoporin 58)
- IARS1 (isoleucyl-tRNA synthetase 1)
- TAF1D (TATA-box binding protein associated factor, RNA polymerase I subunit D)
- HSP90AB1 (heat shock protein 90 alpha family class B member 1)
- EEF2 (eukaryotic translation elongation factor 2)
- DTNA (dystrobrevin alpha)
- GPC6 (glypican 6)
- MAP1B (microtubule associated protein 1B)
- HSPA9 (heat shock protein family A (Hsp70) member 9)
- HOOK2 (hook microtubule tethering protein 2)
- ARFGEF3 (ARFGEF family member 3)
- PRELID2 (PRELI domain containing 2)
- PALM2AKAP2 (PALM2 and AKAP2 fusion)
- CLTC (clathrin heavy chain)
- SEC24A (SEC24 homolog A, COPII component)
- GLS2 (glutaminase 2)
- SET (SET nuclear proto-oncogene)
- CXCL8 (C-X-C motif chemokine ligand 8)
- BCKDHB (branched chain keto acid dehydrogenase E1 subunit beta)
- TAS2R14 (taste 2 receptor member 14)
- KCNMA1 (potassium calcium-activated channel subfamily M alpha 1)
- HSPA8 (heat shock protein family A (Hsp70) member 8)
- BHLHE40 (basic helix-loop-helix family member e40)
- HSPD1 (heat shock protein family D (Hsp60) member 1)
- WDR43 (WD repeat domain 43)
- SPTAN1 (spectrin alpha, non-erythrocytic 1)
- EIF2S2 (eukaryotic translation initiation factor 2 subunit beta)
- DYNC1H1 (dynein cytoplasmic 1 heavy chain 1)
- IPO7 (importin 7)
- MYH9 (myosin heavy chain 9)
- ATP13A3 (ATPase 13A3)
- NGLY1 (N-glycanase 1)
- DDX10 (DEAD-box helicase 10)
- P4HA1 (prolyl 4-hydroxylase subunit alpha 1)
- LDHA (lactate dehydrogenase A)
- SNX14 (sorting nexin 14)
- NPM1 (nucleophosmin 1)
- NAMPT (nicotinamide phosphoribosyltransferase)
- CEP250 (centrosomal protein 250)
- DNAJC5 (DnaJ heat shock protein family (Hsp40) member C5)
- PANK3 (pantothenate kinase 3)
- RAPGEF6 (Rap guanine nucleotide exchange factor 6)
- AARS1 (alanyl-tRNA synthetase 1)
- NBAS (NBAS subunit of NRZ tethering complex)
- LRPPRC (leucine rich pentatricopeptide repeat containing)
- SEPTIN10 (septin 10)
- ASPH (aspartate beta-hydroxylase)
- TARS1 (threonyl-tRNA synthetase 1)
- HSP90AA1 (heat shock protein 90 alpha family class A member 1)
- ATP2B1 (ATPase plasma membrane Ca2+ transporting 1)
- TXNRD1 (thioredoxin reductase 1)
- TM9SF4 (transmembrane 9 superfamily member 4)
- PPFIA1 (PPFI scaffold protein A1)
- DDX56 (DEAD-box helicase 56)
- GARS1 (glycyl-tRNA synthetase 1)
- RALGAPA2 (Ral GTPase activating protein catalytic subunit alpha 2)
- PPP6R3 (protein phosphatase 6 regulatory subunit 3)
- XPOT (exportin for tRNA)
- SAMD4A (sterile alpha motif domain containing 4A)
- P4HB (prolyl 4-hydroxylase subunit beta)
- ITCH (itchy E3 ubiquitin protein ligase)
- CAPRIN1 (cell cycle associated protein 1)
- TFRC (transferrin receptor)
- PRKDC (protein kinase, DNA-activated, catalytic subunit)
- HNRNPU (heterogeneous nuclear ribonucleoprotein U)
- TNPO1 (transportin 1)
- NUFIP2 (nuclear FMR1 interacting protein 2)
- TPM3 (tropomyosin 3)
- PCBP2 (poly(rC) binding protein 2)
- MAD1L1 (mitotic arrest deficient 1 like 1)
- ZFAND3 (zinc finger AN1-type containing 3)
- AFF4 (ALF transcription elongation factor 4)
- FLNB (filamin B)
- OGT (O-linked N-acetylglucosamine (GlcNAc) transferase)
- SPAG9 (sperm associated antigen 9)
- BIRC6 (baculoviral IAP repeat containing 6)
- LARS1 (leucyl-tRNA synthetase 1)
- PRKRIP1 (PRKR interacting protein 1)
- XRCC5 (X-ray repair cross complementing 5)
- NSUN2 (NOP2/Sun RNA methyltransferase 2)
- PICALM (phosphatidylinositol binding clathrin assembly protein)
- AP3B1 (adaptor related protein complex 3 subunit beta 1)
- PRRC2A (proline rich coiled-coil 2A)
- GPATCH2L (G-patch domain containing 2 like)
- NPTN (neuroplastin)
- SFXN1 (sideroflexin 1)
- C1GALT1 (core 1 synthase, glycoprotein-N-acetylgalactosamine 3-beta-galactosyltransferase 1)
- CASC3 (CASC3 exon junction complex subunit)
- EPB41L2 (erythrocyte membrane protein band 4.1 like 2)
- SMG1 (SMG1 nonsense mediated mRNA decay associated PI3K related kinase)
- EIF4G1 (eukaryotic translation initiation factor 4 gamma 1)
- AVL9 (AVL9 cell migration associated)
- ABL2 (ABL proto-oncogene 2, non-receptor tyrosine kinase)
- LHFPL6 (LHFPL tetraspan subfamily member 6)
- SEC24D (SEC24 homolog D, COPII component)
- SCFD1 (sec1 family domain containing 1)

Decreased expression (100):
- GAPDH (glyceraldehyde-3-phosphate dehydrogenase)
- VIM (vimentin)
- TMSB10 (thymosin beta 10)
- TPT1 (tumor protein, translationally-controlled 1)
- MT2A (metallothionein 2A)
- ZMYND8 (zinc finger MYND-type containing 8)
- PTMA (prothymosin alpha)
- FNDC3B (fibronectin type III domain containing 3B)
- CD44 (CD44 molecule (IN blood group))
- ZBTB20 (zinc finger and BTB domain containing 20)
- SERPINE2 (serpin family E member 2)
- UACA (uveal autoantigen with coiled-coil domains and ankyrin repeats)
- RPLP1 (ribosomal protein lateral stalk subunit P1)
- YBX3 (Y-box binding protein 3)
- PHLDB2 (pleckstrin homology like domain family B member 2)
- PITPNC1 (phosphatidylinositol transfer protein cytoplasmic 1)
- HMGA2 (high mobility group AT-hook 2)
- FTH1 (ferritin heavy chain 1)
- PNRC1 (proline rich nuclear receptor coactivator 1)
- IGF2 (insulin like growth factor 2)
- BASP1 (brain abundant membrane attached signal protein 1)
- AKT3 (AKT serine/threonine kinase 3)
- ERC2 (ELKS/RAB6-interacting/CAST family member 2)
- POTEF (POTE ankyrin domain family member F)
- RPL35A (ribosomal protein L35a)
- MAP4K4 (mitogen-activated protein kinase kinase kinase kinase 4)
- SLC38A2 (solute carrier family 38 member 2)
- IGF2BP2 (insulin like growth factor 2 mRNA binding protein 2)
- IFIT2 (interferon induced protein with tetratricopeptide repeats 2)
- CCDC91 (coiled-coil domain containing 91)
- ZC3HAV1 (zinc finger CCCH-type containing, antiviral 1)
- RB1CC1 (RB1 inducible coiled-coil 1)
- TNRC6B (trinucleotide repeat containing adaptor 6B)
- TM4SF1 (transmembrane 4 L six family member 1)
- PKM (pyruvate kinase M1/2)
- SVIL (supervillin)
- ATXN1 (ataxin 1)
- AKAP9 (A-kinase anchoring protein 9)
- RPS3 (ribosomal protein S3)
- SLC25A37 (solute carrier family 25 member 37)
- RPS8 (ribosomal protein S8)
- PLOD2 (procollagen-lysine,2-oxoglutarate 5-dioxygenase 2)
- H3-3B (H3.3 histone B)
- UGCG (UDP-glucose ceramide glucosyltransferase)
- CD55 (CD55 molecule (Cromer blood group))
- NT5E (5'-nucleotidase ecto)
- DEK (DEK proto-oncogene)
- DNER (delta/notch like EGF repeat containing)
- AKAP13 (A-kinase anchoring protein 13)
- FMN1 (formin 1)
- ANGPTL4 (angiopoietin like 4)
- RICTOR (RPTOR independent companion of MTOR complex 2)
- IFIT3 (interferon induced protein with tetratricopeptide repeats 3)
- TPI1 (triosephosphate isomerase 1)
- FTL (ferritin light chain)
- RAD51B (RAD51 paralog B)
- DYNLRB1 (dynein light chain roadblock-type 1)
- EGR1 (early growth response 1)
- B2M (beta-2-microglobulin)
- BCAS3 (BCAS3 microtubule associated cell migration factor)
- RSF1 (remodeling and spacing factor 1)
- PRR16 (proline rich 16)
- S100A9 (S100 calcium binding protein A9)
- NDRG1 (N-myc downstream regulated 1)
- FAM3C (FAM3 metabolism regulating signaling molecule C)
- PNISR (PNN interacting serine and arginine rich protein)
- NUCKS1 (nuclear casein kinase and cyclin dependent kinase substrate 1)
- SASH1 (SAM and SH3 domain containing 1)
- RPS13 (ribosomal protein S13)
- SERPINE1 (serpin family E member 1)
- SH3KBP1 (SH3 domain containing kinase binding protein 1)
- IER3 (immediate early response 3)
- IFIH1 (interferon induced with helicase C domain 1)
- CNOT2 (CCR4-NOT transcription complex subunit 2)
- RIGI (RNA sensor RIG-I)
- RPS12 (ribosomal protein S12)
- RPS14 (ribosomal protein S14)
- BBX (BBX high mobility group box domain containing)
- ITGA2 (integrin subunit alpha 2)
- KLHL24 (kelch like family member 24)
- OGA (O-GlcNAcase)
- LGALS1 (galectin 1)
- DPYD (dihydropyrimidine dehydrogenase)
- SMURF2 (SMAD specific E3 ubiquitin protein ligase 2)
- CALM1 (calmodulin 1)
- PARD3 (par-3 family cell polarity regulator)
- CWF19L2 (CWF19 like cell cycle control factor 2)
- BTG1 (BTG anti-proliferation factor 1)
- HLA-B (major histocompatibility complex, class I, B)
- PAN3 (poly(A) specific ribonuclease subunit PAN3)
- TMEM123 (transmembrane protein 123)
- MARCKS (myristoylated alanine rich protein kinase C substrate)
- ELF2 (E74 like ETS transcription factor 2)
- ATF7IP (activating transcription factor 7 interacting protein)
- CREBRF (CREB3 regulatory factor)
- RPS25 (ribosomal protein S25)
- MAP3K5 (mitogen-activated protein kinase kinase kinase 5)
- RPL31 (ribosomal protein L31)
- ACTG1 (actin gamma 1)
- TBC1D8 (TBC1 domain family member 8)
